Gene list: Prilocaine
Species: Homo sapiens
Database: Enrichr library LINCS L1000 Chem Pert Consensus Sigs
Set type: genes differentially expressed after treatment with a drug or compound
Resource: https://maayanlab.cloud/sigcom-lincs/#/Download

Up-regulated or higher (243):
CILP, MRPS33, GPRC5B, AEBP1, TNFAIP2, CEP170B, BPGM, PDLIM5, PLSCR4, SERPINE2, CASP2, HOXA10, CALD1, CADPS2, WSB2, FIS1, MTCH2, CHL1, LDB2, CFI, HOXB2, DLD, IGFBP5, MAP7, ATP5F1B,
AKAP7, PLCB1, SLC7A7, SELENOP, ZSCAN31, DRC9, NPY1R, MAP3K5, GSTK1, COL10A1, SMARCD3, HDHD5, VPS28, DCN, TUBB, FZD4, AP2M1, GJA1, DOK5, NRGN, CLU, SPTSSA, STAR, DCK, TYMS,
SORT1, SUCLG2, HOXC6, NOX4, SPINK2, NPIPB3, SERPING1, SFRP4, TRIB2, CAST, NR1H3, C1R, CIAPIN1, MICU2, GYG1, TOMM22, CARHSP1, SOSTDC1, AZGP1, PTGDR, ZNF106, ACTN2, AGAP1, DHCR7, ASRGL1,
CALHM2, RBBP4, PWP1, HTR2B, BID, HSD11B1, PDLIM3, CSRP1, GIMAP6, PCLAF, STIMATE, NID1, THBS2, VCAN, IFITM3, GALNT3, FILIP1L, IARS2, ECI2, NRN1, LXN, MUC16, SLC4A1, MS4A4A, CAPRIN1,
CLDN7, CLIC4, HNRNPL, FMO1, TARP, NCALD, MDH2, MICAL2, PTTG1, DEFB1, POSTN, RPIA, PNMA8A, TFRC, SLC5A6, UGT2B28, SERPINA3, ATP6V1D, HSPA8, EPHB6, VDAC1, NPTN, GRIA2, UBE2S, IFITM2,
CP, NPY, FBXO11, SNX10, ID4, JPT1, MGST2, SSBP1, KLK5, TMEM158, TAGLN, CRYL1, GNLY, GTPBP8, CDC20, RBP1, CDH2, CD99, ADAMTS5, MAF, CHODL, LGALS3, ACTA2, SELENOT, TLK2,
LANCL2, NR2F2, WT1, GNPTAB, NCK1, DPP4, BBOX1, CFH, ZNF83, MMP7, KPNA2, YBX3, POLE2, ARPP21, STEAP1B, SCGB2A1, CD59, ABCA8, PRKAR2B, EIF5A, CRYAB, CCR2, EREG, KLRK1, ALDH1A3,
MAFB, CEACAM5, PSMD2, TMEM176B, TLR4, CHPT1, SCGB1D2, LCP1, PCNA, GINS1, KLHL21, HOPX, TMEM176A, ARHGAP6, CKS2, C1S, TDO2, ALDOA, MPPED2, CPVL, TBC1D9B, TBL1XR1, AMACR, HIRA, CD81,
NUSAP1, RGS4, GSTA1, PSMD6, RNASE6, CD14, MRPS7, LTF, PLA2G2A, LMO4, FABP1, CSTA, PUF60, CXCL12, MGP, RARRES1, ZFPM2, LUM, FPGS, TCAF1, KRT19, CLDN4, MEOX2, PDGFRA, HBD,
GPI, SPON1, ABHD11, PRDX2, IL2RB, RRM2, ZBTB16, PSMA1, NUP85, ADAMTS1, GGA3, SEC23A, LY96, AKAP12, APOBEC3G, TNFSF10, CNR1, MCUB

Down-regulated or lower (248):
ACKR3, ADGRG6, AGR2, AKR1B1, AKR1C1, AKR1C2, AKR1C3, ALCAM, ANKRD28, ANOS1, AOPEP, APLP2, APOLD1, ARHGEF2, ASAP2, ATF3, AXL, BCAP31, BCAR3, BCAS1, BEX1, BMP2, BST2, CACYBP, CADM1,
CAPG, CAV1, CCL20, CCL5, CCN1, CCN2, CD3D, CD74, CD9, CEACAM6, CHEK1, CKB, CLDN5, CNPY3, COL2A1, COL4A5, COL4A6, COL7A1, COL9A2, CPS1, CREB1, CSRP2, CTNND1, CTSE, CXADR,
CXCL10, CXCL2, CXCL8, CXCL9, CYB5A, CYP4B1, DDIT4, DDX42, DENND1B, DHRS2, DKK1, DLGAP4, DMBT1, DPM3, DUSP11, DUSP5, DYNC2H1, EGFL6, EHD2, ELN, EPHA2, ETV5, EXOC5, EZR, FABP4,
FAM107A, FBLN1, FBN2, FCGBP, FGFR1, FGFR3, FGL1, FLNB, FOS, FOSB, FOXD1, FOXF1, FOXF2, FSCN1, FZD5, GAS6, GCNT3, GLA, GNA13, GNG11, GPRC5A, GPX2, GRN, GSAP, GSTM3,
HACD3, HDAC9, HERPUD1, HMG20B, HMGCS1, HOMER2, HPGD, ID1, IDO1, IER5, IFI44L, IFIT1, IGSF3, IL6, IL7R, INA, IRS1, ISG20, ITGA3, ITGA6, JMJD6, JUP, KCNJ15, KLF5, KLF6,
KRT14, KRT17, LAMA5, LAMB3, LAMP3, LGMN, LIMCH1, LMAN1, LMO3, LOXL2, LPCAT1, LRP12, LRP4, LYZ, MAN2A1, MAP1B, MAP4K4, MFAP2, MGLL, MMP13, MMP2, MNAT1, MORC4, MTRR, MTUS1,
MUC5B, NDNF, NFATC3, NKX2-1, NPC1, NR4A1, NT5C2, NT5E, NXN, OLFML3, OS9, PAN2, PDCD4, PFN2, PIKFYVE, PLAC8, PLLP, PLPP2, PLPP3, PLVAP, POGK, POU2AF1, PPP1R3C, PSMD10, PTBP2,
PTPN13, QSOX1, RBPMS, RET, RGCC, RGS1, RGS16, RGS2, RHOF, ROBO1, RPS4Y1, RRBP1, S100P, SCUBE2, SCYL2, SDC4, SEMA3C, SETBP1, SFTPA2, SFTPB, SH3BGRL, SHB, SIK1, SLC19A2, SLC39A8,
SLC7A11, SLCO4A1, SLIT3, SMAD7, SNAPC1, SNX7, SPAG9, SPART, SPATS2L, SPINK1, SRC, SRD5A1, STC1, STK26, STK39, STXBP1, SYNM, TBC1D9, TENT4A, TENT5A, TES, TFF2, TGFA, TGFB3, TIMP3,
TM4SF4, TM7SF3, TNIP1, TNS3, TPBG, TPSAB1, TPSB2, TRIM29, TSC22D3, TSPAN13, TSPAN3, TUBB2B, TWIST1, UBQLN2, VAMP4, VEGFA, VIM, VPS72, VWF, WFDC1, XBP1, ZNF331, ZNF423
